BRD-K42918627_GSK-2126458_SKBR3_24_h_0.04_um
Homo sapiens, Harmonizome dataset LINCS L1000 CMAP Signatures of Differentially Expressed Genes for Small Molecules

Set type: small molecule perturbation
Association: gene-small molecule associations by differential expression of gene following small molecule perturbation
Measurement: gene expression by L1000 assay

Increased expression (100):
- TMC5 (transmembrane channel like 5)
- MVP (major vault protein)
- 1060P11.3
- FXR1 (FMR1 autosomal homolog 1)
- N4BP2L2 (NEDD4 binding protein 2 like 2)
- SCGB2A1 (secretoglobin family 2A member 1)
- EIF3D (eukaryotic translation initiation factor 3 subunit D)
- LXN (latexin)
- ELAPOR1 (endosome-lysosome associated apoptosis and autophagy regulator 1)
- CLDN10 (claudin 10)
- SPDEF (SAM pointed domain containing ETS transcription factor)
- SNHG32 (small nucleolar RNA host gene 32)
- OFD1 (OFD1 centriole and centriolar satellite protein)
- SECISBP2L (SECIS binding protein 2 like)
- DEPTOR (DEP domain containing MTOR interacting protein)
- PAPSS1 (3'-phosphoadenosine 5'-phosphosulfate synthase 1)
- CEACAM6 (CEA cell adhesion molecule 6)
- CIRBP (cold inducible RNA binding protein)
- RGS10 (regulator of G protein signaling 10)
- IFITM1 (interferon induced transmembrane protein 1)
- CCNG2 (cyclin G2)
- CBLB (Cbl proto-oncogene B)
- CDK7 (cyclin dependent kinase 7)
- ZFAND5 (zinc finger AN1-type containing 5)
- LGALS8 (galectin 8)
- NIBAN1 (niban apoptosis regulator 1)
- PCMTD2 (protein-L-isoaspartate (D-aspartate) O-methyltransferase domain containing 2)
- GALNT6 (polypeptide N-acetylgalactosaminyltransferase 6)
- CD55 (CD55 molecule (Cromer blood group))
- CYB5R1 (cytochrome b5 reductase 1)
- RSL1D1 (ribosomal L1 domain containing 1)
- WDR45 (WD repeat domain 45)
- DAPK1 (death associated protein kinase 1)
- PLTP (phospholipid transfer protein)
- MACF1 (microtubule actin crosslinking factor 1)
- KIZ (kizuna centrosomal protein)
- HBP1 (HMG-box transcription factor 1)
- DSG2 (desmoglein 2)
- USP9X (ubiquitin specific peptidase 9 X-linked)
- GUSBP3 (GUSB pseudogene 3)
- KLHDC2 (kelch domain containing 2)
- TOMM20 (translocase of outer mitochondrial membrane 20)
- LCN2 (lipocalin 2)
- HNRNPA1 (heterogeneous nuclear ribonucleoprotein A1)
- MAFF (MAF bZIP transcription factor F)
- ZKSCAN1 (zinc finger with KRAB and SCAN domains 1)
- H2AC6 (H2A clustered histone 6)
- TUG1 (taurine up-regulated 1)
- KLHL24 (kelch like family member 24)
- UCP2 (uncoupling protein 2)
- TRIM2 (tripartite motif containing 2)
- GLUL (glutamate-ammonia ligase)
- ESR1 (estrogen receptor 1)
- LETMD1 (LETM1 domain containing 1)
- ENPP4 (ectonucleotide pyrophosphatase/phosphodiesterase 4)
- GOLGB1 (golgin B1)
- PNRC1 (proline rich nuclear receptor coactivator 1)
- ZNF91 (zinc finger protein 91)
- MGLL (monoglyceride lipase)
- CAMLG (calcium modulating ligand)
- C6orf62 (chromosome 6 open reading frame 62)
- HEBP1 (heme binding protein 1)
- H2BC5 (H2B clustered histone 5)
- LRRC1 (leucine rich repeat containing 1)
- EIF4B (eukaryotic translation initiation factor 4B)
- CDKN1B (cyclin dependent kinase inhibitor 1B)
- MTUS1 (microtubule associated scaffold protein 1)
- IFITM2 (interferon induced transmembrane protein 2)
- ABCG1 (ATP binding cassette subfamily G member 1)
- CCDC28A (coiled-coil domain containing 28A)
- S100P (S100 calcium binding protein P)
- SWAP70 (switching B cell complex subunit SWAP70)
- GULP1 (GULP PTB domain containing engulfment adaptor 1)
- ZNF277 (zinc finger protein 277)
- SPTLC2 (serine palmitoyltransferase long chain base subunit 2)
- VNN1 (vanin 1)
- CEMIP (cell migration inducing hyaluronidase 1)
- FOXO3 (forkhead box O3)
- GARRE1 (granule associated Rac and RHOG effector 1)
- MUC5B (mucin 5B, oligomeric mucus/gel-forming)
- CAMK2N1 (calcium/calmodulin dependent protein kinase II inhibitor 1)
- BPTF (bromodomain PHD finger transcription factor)
- RAB9A (RAB9A, member RAS oncogene family)
- TXNIP (thioredoxin interacting protein)
- CST1 (cystatin SN)
- UBXN4 (UBX domain protein 4)
- SAT1 (spermidine/spermine N1-acetyltransferase 1)
- QARS
- PLSCR3 (phospholipid scramblase 3)
- DNAJC12 (DnaJ heat shock protein family (Hsp40) member C12)
- ATP5MC2 (ATP synthase membrane subunit c locus 2)
- ERBB3 (erb-b2 receptor tyrosine kinase 3)
- IGBP1 (immunoglobulin binding protein 1)
- FXYD3 (FXYD domain containing ion transport regulator 3)
- AGR2 (anterior gradient 2, protein disulphide isomerase family member)
- WASHC4 (WASH complex subunit 4)
- CEP57 (centrosomal protein 57)
- POLR1D (RNA polymerase I and III subunit D)
- KAT6B (lysine acetyltransferase 6B)
- RASGRP1 (RAS guanyl releasing protein 1)

Decreased expression (108):
ABAT AGT AMFR ASNS ATAD2 ATP1B3 AURKA BAG2 BCHE BIRC5 CA2 CCL19 CCNA2 CCND1 CCND2 CD24 CDC20 CDC25A CDC42 CDH2 CDK1 CDKN2C CDKN3 CEP55 CKB
CKLF CKS2 CSE1L CTPS1 CXCL9 CYCS CYP1B1 DBF4 DCK DEPDC1 DHCR24 DHRS2 DLGAP5 E2F2 EZH2 FABP5 FAS FOS FOXM1 FRZB GAL GBP1 GNAS GZMK HACD3
HBB HNRNPAB HSPA1A HSPH1 ICMT IL1RN INSIG1 JPT1 KCNJ16 KIF18B KIF20A KPNA2 KRT14 KRT15 KRT5 LMNB2 LRRC59 LSM5 MALT1 MELK MRPL19 MYBL2 MYLK NCAM1 NCAPG2
NEK2 PBK PCP4 PDE8B PEG10 PGAM1 PLAAT1 PLOD2 PNP PPIC PPP1R3C PRC1 PTGDS PTTG1 RDH11 RRM2 S100A2 SCD SCG2 SLC16A1 SLC35B1 SLC5A6 SMC4 TACC3 TMEM45A
TNC TRIP13 TUBA4A TUBG1 TYMS UBE2S WSB2 ZWINT
